# Flunixin

Organism: Homo sapiens
Source: Enrichr library LINCS L1000 Chem Pert Consensus Sigs
Set type: genes differentially expressed after treatment with a drug or compound
Resource: https://maayanlab.cloud/sigcom-lincs/#/Download

Up-regulated or higher (246):
ACKR3, ACP5, ACTR10, ACYP2, ADAMTS5, ADH1C, ADORA2B, ANKRD46, AQP1, ASPN, ATP10B, ATP6V1D, BANK1, BBOX1, BET1, C1D, CA2, CA4, CAPZA2, CASP1, CASP10, CCDC28A, CCK, CCNC, CD48,
CEACAM1, CEACAM5, CEACAM7, CGRRF1, CHMP5, CHRNA1, CKS1B, CLCA1, CLCA4, CLEC2B, CLEC4A, CLIC5, CLTB, CNIH1, CNOT2, COG7, COL3A1, COMMD10, COMMD8, COPS4, COQ8A, COX7B, CRIP1, CRYZ, CTBS,
CTSK, CXCL12, CXCL14, CXCL2, CYB5R4, CYP26B1, CYTL1, DCN, DCUN1D4, DHRS9, DLC1, DLK1, DNAJA3, DNAJB9, DNASE1L3, DOK5, EAPP, EDNRB, EIF2S1, EIF5A, EMP3, FABP5, FABP7, FAIM, FCER1A,
FRZB, FSTL1, GAL, GAS1, GGH, GJA1, GMPR, GNAI1, GNG10, GOLT1B, GPX3, GSTO1, GYPC, HBB, HBD, HERC5, HERPUD1, HOPX, HPGD, HPGDS, HSPA8, ID1, IFI16, IFI27, IFI44,
IFI6, IFIT1, IFIT2, IFIT3, IFIT5, IFITM1, IFITM2, IFITM3, IMPA2, IQGAP2, ISG15, ITGAE, ITM2C, JCHAIN, KRT1, KRT10, KRT6A, LAMP5, LGALS1, LMBRD1, LPAR6, LPL, LSM1, LSM2, LSP1,
LUM, LXN, LY6E, LY86, LYPLA1, MAB21L2, MAL, MAT2B, MB, MBOAT7, MCTS1, MDFIC, MELK, METTL9, MMADHC, MMP1, MRPL15, MS4A12, MT1E, MT1F, MT1G, MT1H, MT1HL1, MT1M, MT1X,
MT2A, NAT1, NDN, NEBL, NEDD9, NEK7, NFATC3, NMI, NNMT, NPR3, NPTX2, NPY1R, OAS1, ORC4, OSBPL11, OSTM1, PCK1, PCSK6, PECR, PEG3, PEX2, PFDN4, PHACTR2, PIP5K1B, PLA2G2A,
PLAC8, PLAGL1, PLPBP, PLS3, PLSCR4, POLB, POLE2, POSTN, PPM1A, PPP1R3C, PRDX2, PROM1, PSMA1, PSMA7, PXMP2, RAB32, RAP1B, RBP1, RGS4, RNASE6, RNF125, RPA3, RPP40, RSAD2, RSL24D1,
RTP4, RXYLT1, S100A2, S100B, SAR1B, SELENOT, SELL, SKP1, SLC15A2, SLC16A1, SLC25A46, SLC26A3, SLC27A2, SLC38A2, SLCO4A1, SLN, SMPDL3A, SNCA, SNRPB, SNX10, SPINK5, SPON1, SPRR1A, SPRR1B, ST3GAL5,
SUB1, SULT1B1, TFPI, TIMM17A, TMPO, TMSB15A, TNFAIP6, TNFSF10, TNNT1, TPBG, TSPAN6, TTN, TUBB2A, TXNDC9, TYRP1, UGP2, VBP1, WFDC1, ZCCHC10, ZG16, ZNF652

Down-regulated or lower (245):
HP, BICD1, NKTR, ZSWIM8, CNN1, ETFB, PLAU, CLEC11A, RAP1GAP, GALNT11, EIF4G3, WWC3, TRIO, KMT5B, TACSTD2, E2F2, KEAP1, MYB, SQSTM1, PBX3, KRT15, RANBP2, MCM3, TRIOBP, BASP1,
SLC7A1, SFMBT1, SEMA3B, GGCT, SCD, APOD, RETREG2, SLC1A5, ACADVL, RBM6, LTBR, AKR1C2, SNAP25, CDH1, PPP2R5E, NDUFV1, EIF3A, GRINA, GNA11, SLC7A8, EPHX1, ZCCHC14, ENO2, PLXNA1, ANP32B,
REPIN1, NXF1, C2CD5, P4HTM, DOCK9, SORL1, AGR2, ELANE, CHKA, MICALL2, FAM120A, DUSP4, ECHDC2, TFF1, TNFAIP3, TRPM4, LCN2, USP22, GRWD1, RSRP1, BIK, HNRNPA3, VAMP1, TUG1, ZMYND8,
CXCL9, METRN, DNMT1, SNX1, CBX1, TBL1X, PAN2, IGF2BP3, PCBP4, PNN, GUSB, CAMK2N1, APLP2, GABRE, CDR2L, FOSB, NEK9, SLC75A1, NAXD, TCN1, OGA, AGO3, MSX1, CHAC1, SPG11,
SMARCC2, JMJD1C, VPS13C, KIF13B, ACKR1, RUFY3, LRBA, ARGLU1, SON, SUN1, STK25, MSL1, PGD, DEGS1, PAX5, ARID1A, APMAP, NSD2, LRFN4, GRK2, CPSF1, MAPKBP1, AZU1, OFD1, RTN3,
ZKSCAN1, PEG10, SFRP4, SFI1, IKZF1, SRSF11, HOXC6, UBE3C, ERP29, GOLGA8A, PILRB, ALDH1A1, SPTAN1, USP47, TAF1D, SCGB2A2, SNRNP70, CFD, TBC1D8, CST7, CLDN4, LAMB1, SLC7A11, SCG5, PKD1,
MYO6, KIF5B, IFT122, BRD2, CES1, GSTP1, PIR, CDK5RAP3, SLC12A8, NBPF10, SMC1A, PLCB4, DNAJB2, MAP3K5, IGFBP2, ASAP2, WSB1, HNRNPUL2, SQLE, LTBP3, POU2AF1, RNASE3, NPIPA1, ECPAS, CTBP2,
JAK1, CBX6, NVL, PRG2, DCLK1, CCNL2, LSS, MYO5C, CHGB, TTC3, TYMP, TYK2, NTRK2, HECTD4, DEFA4, IGHMBP2, GFI1, STC1, NDRG1, ALDH3B2, EIF4G1, NASP, EPCAM, DGKZ, LUC7L3,
MYRF, KCTD12, ACO2, ACACA, AHNAK, MLPH, ITPR1, SCPEP1, COL7A1, CHD4, EXOSC4, BSCL2, ANO1, NELL2, SMARCA1, MKRN1, RPL10, UPF3A, CRISP3, SULT1C2, ERCC5, LRP5, ATP1A1, TARDBP, TARBP1,
AMDHD2, SPATA20, SRRT, GLG1, CD27, G0S2, NISCH, DST, CCDC92, YBX3, BRD4, KLK11, MORC2, ZBTB18, ACSL1, AHCYL1, GSN, ZBTB38, OBSL1, AKR1C1
